EX229_NCI-H661
Homo sapiens, Harmonizome dataset Tahoe Therapeutics Tahoe 100M Perturbation Atlas

EX229 perturbation in NCI-H661 cell line (Tahoe Therapeutics)

Set type: drug perturbation
Association: gene-drug perturbation associations by differential expression of gene following drug perturbation
Measurement: gene expression by RNA-seq

Increased expression (100):
COL11A1, COL3A1, CDH6, HSP90AB1, COL5A2, CDH10, HSPA5, HSP90B1, ENO1, CALR, LAMC1, HDAC9, ERBB4, SAMD4A, ZEB2, HNRNPC, HNRNPA2B1, DST, PRKDC, ITGB1, PDIA6, MYH9, ANKRD33B, APLP2, NFAT5,
PRRC2C, ERO1A, CCT5, SMYD3, P4HA1, MACF1, COL1A2, NF1, TMSB4X, HNRNPU, CALU, ANXA1, XPO1, SUPT5H, GLG1, PTK2, TRIO, ADGRV1, IARS1, IQGAP1, SEC63, DSCAM, CAMKMT, HSP90AA1, DNAJA1,
GARS1, PABPC1, CTNNA3, RERE, TAS2R14, EEF1A1, CANX, RALGAPA1, USP9X, TSC22D2, NRDC, CKAP5, SCAF11, NOP58, NAMPT, OSBPL10, EIF3A, PDIA4, CLTC, SF3B1, BZW1, TPR, PJA2, H1-0, HSPA9,
RSL1D1, PAFAH1B1, TARS1, PPP6R3, MDK, LDHA, NCAM2, MEMO1, YES1, CRISPLD1, WWC2, ANO6, NTM, SUPT16H, CDC73, LIMS1, VPS13B, PRPF8, PCLO, EIF4G3, TPX2, MB21D2, SET, EZR, GANAB

Decreased expression (100):
- POTEF (POTE ankyrin domain family member F)
- VIM (vimentin)
- PTMA (prothymosin alpha)
- TMSB10 (thymosin beta 10)
- ATP5F1B (ATP synthase F1 subunit beta)
- BACH2 (BACH transcriptional regulator 2)
- ACTG1 (actin gamma 1)
- RPL35A (ribosomal protein L35a)
- HS3ST5 (heparan sulfate-glucosamine 3-sulfotransferase 5)
- NFKBIA (NFKB inhibitor alpha)
- MAP4 (microtubule associated protein 4)
- PFN1 (profilin 1)
- CENPF (centromere protein F)
- RPL37 (ribosomal protein L37)
- PLPP1 (phospholipid phosphatase 1)
- RPS8 (ribosomal protein S8)
- FTL (ferritin light chain)
- RPS27A (ribosomal protein S27a)
- PPP1R12A (protein phosphatase 1 regulatory subunit 12A)
- ITGAV (integrin subunit alpha V)
- AKAP9 (A-kinase anchoring protein 9)
- RPS6 (ribosomal protein S6)
- GNAS (GNAS complex locus)
- RPS16 (ribosomal protein S16)
- RBM25 (RNA binding motif protein 25)
- FOXP2 (forkhead box P2)
- KDM5B (lysine demethylase 5B)
- RPS12 (ribosomal protein S12)
- AFF1 (ALF transcription elongation factor 1)
- TOX (thymocyte selection associated high mobility group box)
- IMMP2L (inner mitochondrial membrane peptidase subunit 2)
- RPL31 (ribosomal protein L31)
- G2E3 (G2/M-phase specific E3 ubiquitin protein ligase)
- EPHA5 (EPH receptor A5)
- CCDC138 (coiled-coil domain containing 138)
- ADGRL3 (adhesion G protein-coupled receptor L3)
- RPS25 (ribosomal protein S25)
- RTN4 (reticulon 4)
- CITED2 (Cbp/p300 interacting transactivator with ED-rich tail 2)
- OSBPL9 (oxysterol binding protein like 9)
- ISG15 (ISG15 ubiquitin like modifier)
- SYT1 (synaptotagmin 1)
- PAWR (pro-apoptotic WT1 regulator)
- TAX1BP1 (Tax1 binding protein 1)
- TOMM20 (translocase of outer mitochondrial membrane 20)
- PHIP (PHIP subunit of CUL4-Ring ligase complex)
- LHFPL6 (LHFPL tetraspan subfamily member 6)
- RPS11 (ribosomal protein S11)
- CCN2 (cellular communication network factor 2)
- PLCB4 (phospholipase C beta 4)
- CAMTA1 (calmodulin binding transcription activator 1)
- FBXO11 (F-box protein 11)
- H3-3B (H3.3 histone B)
- RPL19 (ribosomal protein L19)
- NIPBL (NIPBL cohesin loading factor)
- FAF1 (Fas associated factor 1)
- DSTN (destrin, actin depolymerizing factor)
- BBX (BBX high mobility group box domain containing)
- TMBIM6 (transmembrane BAX inhibitor motif containing 6)
- DEK (DEK proto-oncogene)
- TBC1D12 (TBC1 domain family member 12)
- SREK1 (splicing regulatory glutamic acid and lysine rich protein 1)
- HMGA1 (high mobility group AT-hook 1)
- RPLP1 (ribosomal protein lateral stalk subunit P1)
- RPS13 (ribosomal protein S13)
- FAM171B (family with sequence similarity 171 member B)
- EGLN3 (egl-9 family hypoxia inducible factor 3)
- RPL5 (ribosomal protein L5)
- GNB1 (G protein subunit beta 1)
- RPL9 (ribosomal protein L9)
- RB1CC1 (RB1 inducible coiled-coil 1)
- HSPB1 (heat shock protein family B (small) member 1)
- PPP3CA (protein phosphatase 3 catalytic subunit alpha)
- HMGB1 (high mobility group box 1)
- UBE2B (ubiquitin conjugating enzyme E2 B)
- SPAG9 (sperm associated antigen 9)
- TENM3 (teneurin transmembrane protein 3)
- CTNNA2 (catenin alpha 2)
- EIF3K (eukaryotic translation initiation factor 3 subunit K)
- RALA (RAS like proto-oncogene A)
- PALLD (palladin, cytoskeletal associated protein)
- RPS20 (ribosomal protein S20)
- EAPP (E2F associated phosphoprotein)
- RICTOR (RPTOR independent companion of MTOR complex 2)
- AKAP13 (A-kinase anchoring protein 13)
- FOXO3 (forkhead box O3)
- RPS24 (ribosomal protein S24)
- RPS29 (ribosomal protein S29)
- SOX2 (SRY-box transcription factor 2)
- APOE (apolipoprotein E)
- NDUFV2 (NADH:ubiquinone oxidoreductase core subunit V2)
- RPL30 (ribosomal protein L30)
- FBXL20 (F-box and leucine rich repeat protein 20)
- UBC (ubiquitin C)
- ATRX (ATRX chromatin remodeler)
- ADAM17 (ADAM metallopeptidase domain 17)
- PDGFC (platelet derived growth factor C)
- REST (RE1 silencing transcription factor)
- HCN1 (hyperpolarization activated cyclic nucleotide gated potassium channel 1)
- SLC36A4 (solute carrier family 36 member 4)
